Screen:  mTORC1 activation in HEK293T
Species: Homo sapiens
Database: BioGRID ORCS
Description: To identify genes that contribute to mTORC1 activation, the authors used a fluorescence-activated cell sorting (FACS)-based CRISPR-Cas9 screening strategy that uses the phosphorylation of rpS6, a well-established marker of mTORC1 activity, as a readout|Hit genes are positive regulators of mTORC1 activity|Screen performed in AMPK double knock-out cells
Cells: HEK293T (Embryonic Kidney Cell Line)
Setup: Timecourse, 10 Days
Phenotype: protein/peptide accumulation
Library: Human Activity-optimized genome-wide library (CRISPRn, knockout, Cas9)
Format: Pool, phenotype screen
Genes scored: 20044
Analysis: MaGeCK
Hit criterion: Score.3 (FDR) < 0.1
Study: Condon KJ (2021), PMID 33483422

Hits (173):
- IRS4: MaGeCK Score 7.58e-16
- QARS1: MaGeCK Score 3.92e-12
- VSIG1: MaGeCK Score 6.3e-11
- SRSF1: MaGeCK Score 6.07e-10
- SEH1L: MaGeCK Score 1.11e-09
- EIF2B5: MaGeCK Score 1.22e-09
- SRSF2: MaGeCK Score 1.38e-09
- SRSF7: MaGeCK Score 2.39e-09
- RBM14-RBM4: MaGeCK Score 3.62e-09
- RPTOR: MaGeCK Score 1.1e-08
- WDR24: MaGeCK Score 1.11e-08
- MARS1: MaGeCK Score 1.19e-08
- KARS1: MaGeCK Score 1.25e-08
- NKAP (NFKB activating protein): MaGeCK Score 4.92e-08
- MIOS: MaGeCK Score 5.39e-08
- PRR32: MaGeCK Score 5.42e-08
- TCP11X2: MaGeCK Score 8.47e-08
- PRPS1: MaGeCK Score 1.01e-07
- IARS1: MaGeCK Score 1.08e-07
- INTS9: MaGeCK Score 1.23e-07
- EIF2S1: MaGeCK Score 1.5e-07
- NARS1: MaGeCK Score 1.58e-07
- FARSA: MaGeCK Score 1.82e-07
- YME1L1: MaGeCK Score 2.08e-07
- DCAF7: MaGeCK Score 2.11e-07
- VARS1 (valyl-tRNA synthetase 1): MaGeCK Score 3.8e-07
- WARS1: MaGeCK Score 6.04e-07
- TCEAL5: MaGeCK Score 6.24e-07
- NDUFA1: MaGeCK Score 7.72e-07
- MTOR: MaGeCK Score 7.8e-07
- EIF2B3: MaGeCK Score 7.84e-07
- SLC6A14: MaGeCK Score 8.33e-07
- POLR2L: MaGeCK Score 1.13e-06
- MED24: MaGeCK Score 1.16e-06
- RNF128: MaGeCK Score 1.17e-06
- CSNK2B: MaGeCK Score 1.18e-06
- PHB1: MaGeCK Score 1.25e-06
- AMOT: MaGeCK Score 1.34e-06
- RAB40A: MaGeCK Score 1.38e-06
- DARS1: MaGeCK Score 1.64e-06
- ZCCHC12: MaGeCK Score 1.83e-06
- TSPAN6: MaGeCK Score 2.16e-06
- PDPK1: MaGeCK Score 2.23e-06
- MED26: MaGeCK Score 2.59e-06
- TMEM35A: MaGeCK Score 2.86e-06
- RNF113A (ring finger protein 113A): MaGeCK Score 2.88e-06
- SYVN1: MaGeCK Score 3.13e-06
- HSPA9 (heat shock protein family A (Hsp70) member 9): MaGeCK Score 3.23e-06
- TAF1: MaGeCK Score 3.24e-06
- NXF2B: MaGeCK Score 3.25e-06
- SRPX2: MaGeCK Score 3.6e-06
- ALDOA: MaGeCK Score 3.69e-06
- TXNL4A: MaGeCK Score 3.76e-06
- SSRP1: MaGeCK Score 3.97e-06
- SERPINA7: MaGeCK Score 4.12e-06
- CHIC1 (cysteine rich hydrophobic domain 1): MaGeCK Score 4.75e-06
- ARMCX1: MaGeCK Score 4.98e-06
- MED11: MaGeCK Score 5.51e-06
- TCEAL1: MaGeCK Score 5.87e-06
- POLR2J3: MaGeCK Score 6.19e-06
- POLR3H: MaGeCK Score 6.96e-06
- ZCCHC13: MaGeCK Score 6.97e-06
- HNRNPU: MaGeCK Score 7.23e-06
- EIF4A3: MaGeCK Score 8.98e-06
- ARL17B: MaGeCK Score 9.13e-06
- RPS6KB2 (ribosomal protein S6 kinase B2): MaGeCK Score 9.23e-06
- AARS1: MaGeCK Score 1.1e-05
- RUVBL2: MaGeCK Score 1.12e-05
- PSMD10: MaGeCK Score 1.17e-05
- NCBP2: MaGeCK Score 1.27e-05
- HSPA5: MaGeCK Score 1.29e-05
- SETD1B: MaGeCK Score 1.39e-05
- TUBG2: MaGeCK Score 1.42e-05
- MRPL28: MaGeCK Score 1.42e-05
- ARL13A: MaGeCK Score 1.45e-05
- RBMXL3: MaGeCK Score 1.46e-05
- RSAD1: MaGeCK Score 1.47e-05
- PCBP1 (poly(rC) binding protein 1): MaGeCK Score 1.48e-05
- TEX13A (testis expressed 13A): MaGeCK Score 1.52e-05
- ALG13: MaGeCK Score 1.59e-05
- ARMCX2: MaGeCK Score 1.64e-05
- ATP5F1D: MaGeCK Score 1.66e-05
- LAMTOR1: MaGeCK Score 1.79e-05
- HUWE1: MaGeCK Score 1.79e-05
- MED30: MaGeCK Score 1.83e-05
- SNRPF: MaGeCK Score 1.86e-05
- SEPTIN6: MaGeCK Score 1.89e-05
- CARNS1: MaGeCK Score 1.89e-05
- TBC1D8B: MaGeCK Score 1.9e-05
- ITGA10: MaGeCK Score 2.05e-05
- GNB1L: MaGeCK Score 2.09e-05
- PRODH: MaGeCK Score 2.14e-05
- STAG2: MaGeCK Score 2.18e-05
- TARS2: MaGeCK Score 2.43e-05
- TIMM8A (translocase of inner mitochondrial membrane 8A): MaGeCK Score 2.46e-05
- FARSB: MaGeCK Score 2.46e-05
- EIF2B4: MaGeCK Score 2.46e-05
- ZBTB11: MaGeCK Score 2.51e-05
- B3GALT5: MaGeCK Score 2.72e-05
- SERF2: MaGeCK Score 2.76e-05
- FES: MaGeCK Score 2.79e-05
- ATP1B4 (ATPase Na+/K+ transporting family member beta 4): MaGeCK Score 2.91e-05
- WDR76: MaGeCK Score 3.03e-05
- NAA25: MaGeCK Score 3.12e-05
- MED13: MaGeCK Score 3.13e-05
- MRPL17: MaGeCK Score 3.23e-05
- LAMB2 (laminin subunit beta 2): MaGeCK Score 3.36e-05
- RHOXF2B: MaGeCK Score 3.44e-05
- CLDN2: MaGeCK Score 3.62e-05
- CXorf49B: MaGeCK Score 3.83e-05
- IPO13: MaGeCK Score 3.89e-05
- THAP10: MaGeCK Score 3.89e-05
- PSMA7: MaGeCK Score 4.02e-05
- COL4A5: MaGeCK Score 4.03e-05
- FRMPD3 (FERM and PDZ domain containing 3): MaGeCK Score 4.1e-05
- NDUFA9: MaGeCK Score 4.18e-05
- MORF4L2: MaGeCK Score 4.19e-05
- VCF1: MaGeCK Score 4.2e-05
- LONRF3: MaGeCK Score 4.38e-05
- POLR1B: MaGeCK Score 4.51e-05
- CD69: MaGeCK Score 4.52e-05
- RRAGA: MaGeCK Score 4.89e-05
- CSTF3: MaGeCK Score 5.21e-05
- LUC7L3: MaGeCK Score 5.5e-05
- SF3A3: MaGeCK Score 5.61e-05
- SYTL4: MaGeCK Score 5.67e-05
- TUT1: MaGeCK Score 5.77e-05
- ATPAF2: MaGeCK Score 5.81e-05
- BRCA1: MaGeCK Score 6.01e-05
- ITM2A: MaGeCK Score 6.03e-05
- SSU72: MaGeCK Score 6.03e-05
- IFI35: MaGeCK Score 6.05e-05
- UPRT: MaGeCK Score 6.13e-05
- TMEM31 (transmembrane protein 31): MaGeCK Score 6.16e-05
- ATG4A: MaGeCK Score 6.31e-05
- H2BW1: MaGeCK Score 6.48e-05
- NUP98: MaGeCK Score 6.49e-05
- SOX10: MaGeCK Score 6.65e-05
- DRP2: MaGeCK Score 6.96e-05
- PNN: MaGeCK Score 7.02e-05
- GUCY2F: MaGeCK Score 7.46e-05
- HNRNPH2 (heterogeneous nuclear ribonucleoprotein H2): MaGeCK Score 7.53e-05
- MRPL9: MaGeCK Score 7.66e-05
- SPATA20: MaGeCK Score 7.68e-05
- TUBGCP3: MaGeCK Score 7.75e-05
- SARS1: MaGeCK Score 7.86e-05
- XYLB: MaGeCK Score 8.07e-05
- ATXN7L1: MaGeCK Score 8.15e-05
- ERCC6L: MaGeCK Score 8.58e-05
- HCFC1: MaGeCK Score 8.73e-05
- GTF2B: MaGeCK Score 8.85e-05
- BRMS1: MaGeCK Score 8.86e-05
- LHFPL3 (LHFPL tetraspan subfamily member 3): MaGeCK Score 9.09e-05
- LAD1: MaGeCK Score 9.19e-05
- PGS1: MaGeCK Score 9.78e-05
- ISCA2: MaGeCK Score 9.81e-05
- COG1: MaGeCK Score 9.83e-05
- RAB9B: MaGeCK Score 9.83e-05
- GLRA4: MaGeCK Score 9.9e-05
- CACNG1: MaGeCK Score 9.93e-05
- NPIPA3: MaGeCK Score 0.000101
- SLC25A43: MaGeCK Score 0.000101
- TEX13B: MaGeCK Score 0.000102
- MED15: MaGeCK Score 0.000104
- PRR14: MaGeCK Score 0.000105
- KAT7: MaGeCK Score 0.000106
- MRPL44: MaGeCK Score 0.000107
- KIAA1210 (KIAA1210): MaGeCK Score 0.000108
- LINC02875: MaGeCK Score 0.000108
- AFG3L2: MaGeCK Score 0.00011
- CPEB2: MaGeCK Score 0.000111
- U2SURP: MaGeCK Score 0.000115
- SLC5A4: MaGeCK Score 0.000115
